# BE-90-IY33_0.01uM

Organism: Homo sapiens
Source: Harmonizome dataset NIBR DRUG-seq U2OS MoA Box Gene Expression Profiles
Set type: drug perturbation
Association: gene-drug perturbation associations by differential expression of gene following drug perturbation
Measurement: gene expression by RNA-seq

Dose=0.01uM, Vamifeport, Ferroportin inhibitor targeting SLC40A1 (Novartis, 129052159)

Increased expression (3):
TMEM258, RPL30, FAU

Decreased expression (1):
- MRPL38 (mitochondrial ribosomal protein L38)

Link: https://pubchem.ncbi.nlm.nih.gov/compound/129052159
